Organism: Homo sapiens
Source: Enrichr library LINCS L1000 Chem Pert
Set type: genes differentially expressed after treatment with a drug or compound
Resource: https://clue.io/

Up-regulated or higher (59):
DLGAP4, DLGAP1, ADH5, BATF, LSM14A, NAXD, ARHGAP28, IFT74, CLPX, AMZ2, KCNK5, CORO1A, CR2, CDC20, LEPR, NOTCH1, CLCN7, DYRK1B, APMAP, SLC27A3, EP400, CBFA2T2, CDC14B, HDC, CHRNG,
CACYBP, ENPP1, CLTA, CHRDL1, CYP39A1, XPNPEP2, YME1L1, CIZ1, GYS1, DSG2, RPAP1, TMEM230, AMACR, ATP6V1E1, AOC3, RAB11FIP2, LMO4, GMNN, AMOT, BHLHE40, C2orf68, HLA-DRA, EDA, ARPC2, MSH6,
STK10, CHRND, ACAA2, LAMP5, EMG1, GHR, CA12, ABL1, ABCA5

Down-regulated or lower (12):
ARHGAP35, ATP2A3, SLC14A2, APOA1, PLEKHH3, CLOCK, BCAR3, CYP51A1, CACNA1I, AKAP13, OR7C1, AFF1

Gene list: CPC018 MCF7 24H-nortriptyline hydrochloride-10.0
